Organism: Homo sapiens
Source: DSigDB
Evidence: expression signature from Connectivity Map microarrays

Down in HL60 cells (1):
- APP (amyloid beta precursor protein)

Up in HL60 cells (1):
- SPP1 (secreted phosphoprotein 1)

Down in MCF7 cells (5):
CFDP1, GINS4, GNL3L, XRCC2, ZNF652

Up in MCF7 cells (3):
- CYP1A1 (cytochrome P450 family 1 subfamily A member 1)
- CYP1B1 (cytochrome P450 family 1 subfamily B member 1)
- SLC35E2A (solute carrier family 35 member E2A (pseudogene))

Down in PC3 cells (1):
APP

Compound: tiapride
